Screen: Increased resistance to virus in Calu-3, Virus: SARS-CoV-2 (isolate USA-WA1/2020) 0.05 MOI
Species: Homo sapiens
Database: BioGRID ORCS
Description: A genome-scale gain-of-function CRISPR screen was performed to identify antiviral host factors modulating SARS-CoV-2 infection (GOF-enriched data set).
Cells: Calu-3 (Lung Adenocarcinoma Cell Line)
Setup: Virus Exposure, 5 Days, Virus: SARS-CoV-2 (isolate USA-WA1/2020) 0.05 MOI
Phenotype: response to virus
Library: Human CRISPR Activation Pooled Library (Calabrese) (CRISPRa, activation, dCas9-VP64 + PP7-P65-HSF1)
Format: Pool, positive selection
Genes scored: 18884
Analysis: MaGeCK
Hit criterion: Score.2 (FDR) < 0.05
Study: Biering SB (2022), PMID 35879412

Hits (91):
- ACE2 (angiotensin converting enzyme 2): MAGeCK neg score 1.09e-26
- NFE2 (nuclear factor, erythroid 2): MAGeCK neg score 3.4e-11
- TRAF3IP2 (TRAF3 interacting protein 2): MAGeCK neg score 4.25e-10
- COLQ (collagen like tail subunit of asymmetric acetylcholinesterase): MAGeCK neg score 3.01e-09
- TRDMT1 (tRNA aspartic acid methyltransferase 1): MAGeCK neg score 4.29e-09
- TNFRSF10B (TNF receptor superfamily member 10b): MAGeCK neg score 7.2e-09
- SLC5A1 (solute carrier family 5 member 1): MAGeCK neg score 8.08e-09
- YLPM1 (YLP motif containing 1): MAGeCK neg score 1.79e-08
- APOL1 (apolipoprotein L1): MAGeCK neg score 2.6e-08
- HNF1B (HNF1 homeobox B): MAGeCK neg score 5.61e-08
- HELZ2 (helicase with zinc finger 2): MAGeCK neg score 7.89e-08
- INSM2 (INSM transcriptional repressor 2): MAGeCK neg score 7.95e-08
- EMP1 (epithelial membrane protein 1): MAGeCK neg score 8.33e-08
- CASP10 (caspase 10): MAGeCK neg score 9.24e-08
- SRF (serum response factor): MAGeCK neg score 1.32e-07
- SQSTM1 (sequestosome 1): MAGeCK neg score 1.69e-07
- CDKN1A (cyclin dependent kinase inhibitor 1A): MAGeCK neg score 2.03e-07
- HNF4A (hepatocyte nuclear factor 4 alpha): MAGeCK neg score 2.12e-07
- RNASEL (ribonuclease L): MAGeCK neg score 2.56e-07
- LGALS9 (galectin 9): MAGeCK neg score 2.8e-07
- APOL2 (apolipoprotein L2): MAGeCK neg score 4.86e-07
- PDK1 (pyruvate dehydrogenase kinase 1): MAGeCK neg score 6.37e-07
- OAS1 (2'-5'-oligoadenylate synthetase 1): MAGeCK neg score 6.87e-07
- MEX3B (mex-3 RNA binding family member B): MAGeCK neg score 6.89e-07
- CLPTM1L (CLPTM1 like): MAGeCK neg score 7.24e-07
- CDKN2B (cyclin dependent kinase inhibitor 2B): MAGeCK neg score 7.31e-07
- SOX6 (SRY-box transcription factor 6): MAGeCK neg score 7.42e-07
- MUC5AC (mucin 5AC, oligomeric mucus/gel-forming): MAGeCK neg score 7.88e-07
- CASP8 (caspase 8): MAGeCK neg score 8.32e-07
- GMIP (GEM interacting protein): MAGeCK neg score 1.04e-06
- FKBP15 (FKBP prolyl isomerase family member 15): MAGeCK neg score 1.07e-06
- L3MBTL3 (L3MBTL histone methyl-lysine binding protein 3): MAGeCK neg score 1.18e-06
- MAFB (MAF bZIP transcription factor B): MAGeCK neg score 1.19e-06
- CDX2 (caudal type homeobox 2): MAGeCK neg score 1.52e-06
- CUL3 (cullin 3): MAGeCK neg score 1.62e-06
- SLC6A19 (solute carrier family 6 member 19): MAGeCK neg score 1.91e-06
- TRIB1 (tribbles pseudokinase 1): MAGeCK neg score 2.09e-06
- L3MBTL4 (L3MBTL histone methyl-lysine binding protein 4): MAGeCK neg score 2.12e-06
- FOXO4 (forkhead box O4): MAGeCK neg score 2.17e-06
- CDKN2C (cyclin dependent kinase inhibitor 2C): MAGeCK neg score 2.52e-06
- TP73 (tumor protein p73): MAGeCK neg score 2.54e-06
- RADX (RPA1 related single stranded DNA binding protein, X-linked): MAGeCK neg score 2.65e-06
- EIF2AK2 (eukaryotic translation initiation factor 2 alpha kinase 2): MAGeCK neg score 2.83e-06
- SLFN11 (schlafen family member 11): MAGeCK neg score 2.91e-06
- GSDMA (gasdermin A): MAGeCK neg score 3.77e-06
- CNFN (cornifelin): MAGeCK neg score 4.11e-06
- PAGE4 (PAGE family member 4): MAGeCK neg score 4.53e-06
- RNF222 (ring finger protein 222): MAGeCK neg score 4.8e-06
- ZBTB7B (zinc finger and BTB domain containing 7B): MAGeCK neg score 4.89e-06
- NEXMIF (neurite extension and migration factor): MAGeCK neg score 5.04e-06
- PRDM1 (PR/SET domain 1): MAGeCK neg score 5.91e-06
- TAOK2 (TAO kinase 2): MAGeCK neg score 6.55e-06
- RTN3 (reticulon 3): MAGeCK neg score 6.94e-06
- DNAJC17 (DnaJ heat shock protein family (Hsp40) member C17): MAGeCK neg score 7.43e-06
- APOBEC3A (apolipoprotein B mRNA editing enzyme catalytic subunit 3A): MAGeCK neg score 7.64e-06
- SIK2 (salt inducible kinase 2): MAGeCK neg score 7.98e-06
- IKZF3 (IKAROS family zinc finger 3): MAGeCK neg score 8.42e-06
- IRF5 (interferon regulatory factor 5): MAGeCK neg score 9.14e-06
- ARHGEF38 (Rho guanine nucleotide exchange factor 38): MAGeCK neg score 9.61e-06
- APOBEC3C (apolipoprotein B mRNA editing enzyme catalytic subunit 3C): MAGeCK neg score 1.05e-05
- PRKCD (protein kinase C delta): MAGeCK neg score 1.09e-05
- TOP1 (DNA topoisomerase I): MAGeCK neg score 1.09e-05
- MLKL (mixed lineage kinase domain like pseudokinase): MAGeCK neg score 1.11e-05
- SPSB1 (splA/ryanodine receptor domain and SOCS box containing 1): MAGeCK neg score 1.16e-05
- TRIB2 (tribbles pseudokinase 2): MAGeCK neg score 1.19e-05
- AADACL4 (arylacetamide deacetylase like 4): MAGeCK neg score 1.32e-05
- ANXA2R (annexin A2 receptor): MAGeCK neg score 1.33e-05
- KCNJ8 (potassium inwardly rectifying channel subfamily J member 8): MAGeCK neg score 1.38e-05
- AFF2 (ALF transcription elongation factor 2): MAGeCK neg score 1.54e-05
- PDE3A (phosphodiesterase 3A): MAGeCK neg score 1.56e-05
- IL17C (interleukin 17C): MAGeCK neg score 1.59e-05
- SH3BGR (SH3 domain binding glutamate rich protein): MAGeCK neg score 1.65e-05
- KRTAP2-2 (keratin associated protein 2-2): MAGeCK neg score 1.7e-05
- FOXP4 (forkhead box P4): MAGeCK neg score 1.72e-05
- POLR2I (RNA polymerase II subunit I): MAGeCK neg score 1.78e-05
- UBTF (upstream binding transcription factor): MAGeCK neg score 1.79e-05
- TRPV5 (transient receptor potential cation channel subfamily V member 5): MAGeCK neg score 1.81e-05
- DIPK1A (divergent protein kinase domain 1A): MAGeCK neg score 1.83e-05
- FOXQ1 (forkhead box Q1): MAGeCK neg score 1.84e-05
- NR2F1 (nuclear receptor subfamily 2 group F member 1): MAGeCK neg score 1.88e-05
- ADGRA3 (adhesion G protein-coupled receptor A3): MAGeCK neg score 1.91e-05
- PTK2B (protein tyrosine kinase 2 beta): MAGeCK neg score 2e-05
- GRM2 (glutamate metabotropic receptor 2): MAGeCK neg score 2.03e-05
- RBBP8NL (RBBP8 N-terminal like): MAGeCK neg score 2.04e-05
- KIF2C (kinesin family member 2C): MAGeCK neg score 2.07e-05
- SRSF5 (serine and arginine rich splicing factor 5): MAGeCK neg score 2.11e-05
- PLK3 (polo like kinase 3): MAGeCK neg score 2.24e-05
- SGCE (sarcoglycan epsilon): MAGeCK neg score 2.33e-05
- FMNL1 (formin like 1): MAGeCK neg score 2.46e-05
- PDK3 (pyruvate dehydrogenase kinase 3): MAGeCK neg score 2.47e-05
- SAMHD1 (SAM and HD domain containing deoxynucleoside triphosphate triphosphohydrolase 1): MAGeCK neg score 2.55e-05
